# propidium

Organism: Homo sapiens
Source: Harmonizome dataset LINCS L1000 CMAP Chemical Perturbation Consensus Signatures
Set type: small molecule perturbation
Association: gene-small molecule associations by differential expression of gene following small molecule perturbation
Measurement: gene expression by L1000 assay

A phenanthridine that has formula C27H34N4. (Chemical Entities of Biological Interest Ontology, CHEBI_51246)

Increased expression (2):
ABCB6 CDK6

Decreased expression (4):
IFNAR1 POLR2I MNAT1 TICAM1
